Gene list: Tanespimycin
Species: Homo sapiens
Database: Enrichr library LINCS L1000 Chem Pert Consensus Sigs
Set type: genes differentially expressed after treatment with a drug or compound
Resource: https://maayanlab.cloud/sigcom-lincs/#/Download

Up-regulated or higher (244):
OSER1, KIAA0232, BAG3, TNNC1, OBSL1, CCNB2, NUMA1, DAPK1, MYLIP, CASP7, EPCAM, SESN1, DAB2, PDIA3, HOXA5, B4GAT1, HSPB8, ANKMY2, THUMPD1, SOD1, FXR1, HOXB2, P3H2, MTCH1, RAPGEF2,
SARAF, SCPEP1, SLC2A10, CCT4, CRYZ, SERPINH1, UBE2C, PTOV1, NCOA2, BRD8, ALCAM, CGA, DDIT3, DNAJB9, SCUBE2, ATP6V1A, GTF3C3, TRIP12, LAMTOR3, GOLPH3L, OSBPL9, VAV3, HSPA1A, ABCC4, LRPPRC,
USP47, ERBB2, FOXJ3, MYO6, ELF1, MME, DDIT4, NUCB2, NUPR1, HSPA2, GFPT1, PROM1, HSPB1, P4HA2, QPRT, HERPUD1, HSP90AB1, CHORDC1, SLC11A2, CDK19, DNAJA1, SPR, UBB, GPX3, MSMB,
BAZ2B, HSPH1, AGR2, GULP1, RNASE1, EFCAB14, PDIA4, PCBD1, P4HA1, AKAP9, SNX3, PIR, DNAJB1, SLC2A3, FTH1, PTPRN2, SIK1, EIF4B, MED23, TMEM97, SLIT2, ACBD3, HSPA5, ECHDC2, TTK,
COBLL1, YTHDC1, EFEMP1, HSP90B1, PSAP, SCGB1A1, AURKA, MINPP1, HBP1, UBE2H, NUDT9, CANX, HSPA6, NFAT5, JMJD6, KLHL24, PUM1, PLTP, DLK1, BBX, FAXDC2, HSPA4L, ARL6IP1, RABGAP1, ADI1,
KDELR1, ELF5, DNAJB6, ATP2C1, LITAF, WASL, ADGRG6, UFC1, STAT6, HMOX1, EIF3F, COL2A1, TCP1, RCN1, HSPE1, NOP53, RAB13, IFRD1, EIF3L, GOLGB1, CCDC28A, NME4, AFF1, DNAJB4, COL4A6,
STIP1, CACYBP, TBC1D15, PFKM, MRPL18, ATP5MC2, TBC1D4, RPS27L, MYBPC1, TMEM59, MBOAT7, ARID4B, SEC24B, DHRS3, LETMD1, WFDC2, LDHB, HSD17B11, DDOST, C1QA, MAGED2, CCNG1, MYL6B, CAPN6, ST13,
HSP90AA1, NNT, GABARAPL1, ABHD4, TBC1D8, TM9SF2, YPEL5, TXNIP, GABRP, TARP, CDK7, ENPP2, ERGIC3, C1QB, RYBP, PFDN5, PIK3R3, TSPAN13, LXN, PTP4A1, AUTS2, ATP9A, PDHX, SEL1L, ALDH1A1,
OSBPL2, KLHDC10, PHF8, NPC2, PDCD4, MAGED1, HSPA8, STOM, SELENOP, CRYAB, MAGEH1, TRAM1, ERP29, GPNMB, DLG5, SNAP23, PSMD10, RARRES1, GLUL, SC5D, BPIFA1, FOXO4, RGS2, SYF2, KCNJ2,
COL4A5, TM9SF3, JUP, NEU1, TSPYL5, CKS2, MAOA, PLA1A, CBLB, IGBP1, GNE, SORBS2, HSPD1, AHSA1, CRELD2, KRT19, USPL1, ATG14, AVPI1

Down-regulated or lower (248):
ABCC3, ABCE1, ABHD11, ADAM19, AK4, AKAP1, AKAP12, ALDH1A3, ALOX5, AMDHD2, ANK2, ANKRD10, ANXA5, APOLD1, AREG, ARHGEF40, ARL4A, ASPH, ATXN1, BHLHE40, BOP1, BRCA1, CALML5, CARD10, CCDC85B,
CCL2, CCN1, CCNE2, CDC45, CDC6, CDC7, CDCA4, CENPU, CRIP2, CSPG5, CSTA, CTPS1, CXCL14, CYCS, DCTPP1, DDX21, DENND5A, DHRS2, DNM3, DPH2, DRAP1, DTL, DUSP4, DUSP5, DUSP6,
DUSP7, EGR1, EGR3, ELK3, ELOVL6, EMP1, EPHA2, EREG, EZH2, F12, F2RL1, F3, FABP4, FABP5, FABP7, FAH, FAM216A, FASTKD3, FEN1, FGFBP1, FOSB, FOSL1, FTSJ1, G0S2, GALE,
GAP43, GATM, GINS1, GINS2, GINS4, GLRX2, GPM6A, GRIA2, GSTA4, HAUS7, HES1, HNRNPAB, HOPX, ID1, IER2, IER3, IFI27, IFI44L, IFRD2, INHBA, ISG15, JAG1, JPT1, JUN, JUNB,
KLF2, KLF4, KLF6, KRT1, KRT10, KYNU, LCMT2, LIF, LMCD1, LRFN4, LSM7, MAPK9, MARCKSL1, MCL1, MCM10, MCM3, MCM4, MCM6, MCUB, METRN, MGLL, MMD, MMP11, MMP19, MRPL24,
MRPL57, MRTO4, MT1X, MX1, MX2, MYBL1, MYBL2, MYC, NCAM1, NDUFAF3, NFE2L3, NFKBIA, NME1, NOP16, NOP56, NQO2, NXT1, OAS3, OSBPL10, OXLD1, PAFAH1B3, PAQR4, PCK2, PDGFRA, PDSS1,
PEA15, PFKP, PHLDA1, PHLDA2, PIM1, PITPNC1, PLAT, PLAU, PLCB3, PLGRKT, PLN, PMEPA1, PNMA1, PNMA2, PNP, POLD4, POLE2, POLG2, POLR3G, POP5, PPARG, PPIF, PPP1R14B, PRIM1, PRKCA,
PRSS21, PRSS3, PSMC3IP, PTGER2, PTPN12, PUS1, PUS7, PXMP2, REG1A, RELB, RFC2, RFTN1, RMI1, RNASEH2A, RRS1, RUVBL1, RXYLT1, S100A2, S100A7, SATB2, SCGB2A2, SCO2, SERPINB1, SERPINB2, SERPINB5,
SERPINE1, SERPINE2, SFN, SIGMAR1, SLC20A1, SLC37A4, SMAD1, SNAI2, SOBP, SOX9, SPON1, SPRR1B, SPRY4, SPTSSA, SRD5A1, SRM, STX1A, TCFL5, TGFA, THBD, THBS1, TIMM8B, TIMP4, TIPARP, TIPIN,
TKTL1, TM4SF1, TMCO6, TMEM158, TMEM223, TMOD1, TNC, TNFRSF12A, TP53I3, TRIB2, TRIM14, TRIM9, TSEN2, TUBB2A, TUBB2B, TUBB3, TUBG1, TYMP, UPP1, VCAN, VSNL1, WSB2, ZNF593
